# PRRT2

Organism: Homo sapiens
Source: Harmonizome dataset CM4AI KOLF21J CRISPRi Gene Perturbation Atlas
Set type: gene perturbation
Association: gene-gene perturbation associations by differential expression of gene A following perturbation of gene B
Measurement: gene expression by RNA-seq

proline-rich transmembrane protein 2. This gene encodes a transmembrane protein containing a proline-rich domain in its N-terminal half. Studies in mice suggest that it is predominantly expressed in brain and spinal cord in embryonic and postnatal stages. Mutations in this gene are associated with episodic kinesigenic dyskinesia-1. Alternatively spliced transcript variants encoding different isoforms have been found for this gene. [provided by RefSeq, Jan 2012] (NCBI Entrez Gene Database, 112476)

Increased expression (259):
NECTIN4, CPB1, CACNA1S, IGFL3, EPPIN, NYX, PCP4L1, RHCG, GPR62, SLC2A2, PGM5, KISS1R, RASGRP3, ROM1, TAS1R1, KCNMB1, ZNF835, C19orf67, TDRD10, CDH5, MPIG6B, EFCAB3, CXorf65, CCL5, SLC15A5,
FOLR2, APOA2, CASP4, EGFLAM, NAPSA, TNFRSF13B, DNAJC5B, MS4A4E, SCG2, SDR9C7, SLC35G5, TM4SF5, HES7, GRIA2, GFI1, GALR3, CLCN1, CLEC14A, TMC2, ACY3, CRYAA, MYL4, SLC22A9, CFAP54, SPAG8,
LOC124906892, C8orf74, HCRTR2, REN, SPACA5, SPRR1B, HAS1, ZNF556, EDDM3A, LCN12, PSCA, SLCO2B1, STAP1, CATSPERH, CLDN16, AANAT, PIP5K1C, CEACAM6, IGSF23, PROC, MYEOV, WNT16, GATA6, MLANA, ST6GALNAC1,
PTH1R, TEX53, NHERF4, PNMA8C, LOC124902436, H3C3, CFAP107, CFAP97D1, CFAP141, ALPG, ALDOB, HNF1B, PRG4, MTNR1B, FOXD4, OR5H2, RS1, OR2A1, ERAS, TAS2R5, PDILT, FOXL1, RHOXF2B, PTPRC, TRIM60,
ALG10B, TCF23, NPFF, INSRR, TFEC, OVOL3, CD79A, ANXA13, IL31RA, VSX2, PDE6H, HSPB9, NIPAL4, C16orf78, IL36R, ALDH3B2, TTC9B, C2CD4B, MUC16, SERPINA6, VWA3B, LYL1, F2RL3, LAIR1, ZMYND15,
CIDEA, TBPL2, GP1BB, OR56A4, EDN3, ZBP1, ARR3, RNASE13, CALHM1, CLEC18C, DSC1, OR13G1, DEFB135, HLA-DQB2, SERPINB8, PLA2G2C, LMX1B, DRC1, SRD5A2, GOLGA8R, CCDC170, ALDH3A1, DLX2, IL1A, CATIP,
FBXO47, EPGN, TEX12, FGR, RIPPLY2, PTHLH, PDCD1LG2, SIGLEC15, OR52N5, IFITM10, TGM6, NUTM2A, PRRX1, NFE2, ZC3H11B, TBC1D28, RCC1, SLITRK1, PTCRA, ANKRD30B, SPNS3, MT1A, CHRM4, KIF4B, CERCAM,
BTBD16, ANXA8, MSLN, RBP4, CALML5, PPEF2, BAK1, TFAP4, ERMP1, NRAS, PCDHB14, MCCC1, TNPO3, IFI30, TMEM213, RHOB, CFAP57, IPMK, RREB1, EPB41L3, NKAIN3, MAP3K14, MOB1B, FBXO5, GRM2,
COX15, ENO2, FA2H, LIMCH1, FRMD8, PFDN6, PJVK, EIF2D, C7orf25, FLRT2, KCNK9, NAT10, ERP44, LOC122539214, NUDT11, MS4A15, LRG1, RHOU, MAGEB17, RBL2, HS3ST2, FAM20A, ESD, ERO1A, ZNF443,
SPATA18, SRSF12, SPOCK2, GGNBP2, SYCP2, BTC, RNF212, NADSYN1, ZNF462, SYNJ2BP, RAB34, ING3, INPPL1, LPAR1, DNAAF11, DMXL2, STEAP1B, NDFIP2, ANKRD37, TET2, NUDT6, DSTN, COA1, MAZ, B4GALT2,
EEIG1, CLN5, AQR, TBCC, PGBD5, RPS16, SLC9A5, L1TD1, CLIC1

Decreased expression (107):
- FCER1G (Fc epsilon receptor Ig)
- TMEM190 (transmembrane protein 190)
- JUN (Jun proto-oncogene, AP-1 transcription factor subunit)
- TNS1-AS1 (TNS1 antisense RNA 1)
- FAM178B (family with sequence similarity 178 member B)
- MYH15 (myosin heavy chain 15)
- WFDC8 (WAP four-disulfide core domain 8)
- KCNB1 (potassium voltage-gated channel subfamily B member 1)
- TRPC6 (transient receptor potential cation channel subfamily C member 6)
- LZTR1 (leucine zipper like post translational regulator 1)
- CES4A (carboxylesterase 4A)
- POMC (proopiomelanocortin)
- DYDC1 (DPY30 domain containing 1)
- RGS11 (regulator of G protein signaling 11)
- OLIG1 (oligodendrocyte transcription factor 1)
- THRSP (thyroid hormone responsive)
- SFXN3 (sideroflexin 3)
- ARGFX (arginine-fifty homeobox)
- OR2AT4 (olfactory receptor family 2 subfamily AT member 4)
- GSG1 (germ cell associated 1)
- LRRC61 (leucine rich repeat containing 61)
- IRGM (immunity related GTPase M)
- LGALS14 (galectin 14)
- CRB2 (crumbs cell polarity complex component 2)
- ZNF492 (zinc finger protein 492)
- ABCB1 (ATP binding cassette subfamily B member 1)
- AMH (anti-Mullerian hormone)
- CCNI2 (cyclin I family member 2)
- RPS11 (ribosomal protein S11)
- BABAM1 (BRISC and BRCA1 A complex member 1)
- JUNB (JunB proto-oncogene, AP-1 transcription factor subunit)
- FBXL2 (F-box and leucine rich repeat protein 2)
- ACVR1C (activin A receptor type 1C)
- ALPK1 (alpha kinase 1)
- ARHGEF28 (Rho guanine nucleotide exchange factor 28)
- FREM1 (FRAS1 related extracellular matrix 1)
- PGLS (6-phosphogluconolactonase)
- ADIPOR2 (adiponectin receptor 2)
- C2CD4C (C2 calcium dependent domain containing 4C)
- PNCK (pregnancy up-regulated nonubiquitous CaM kinase)
- DEDD2 (death effector domain containing 2)
- UNC13A (unc-13 homolog A)
- TRIM61 (tripartite motif containing 61)
- KAT6B (lysine acetyltransferase 6B)
- PLEKHH2 (pleckstrin homology, MyTH4 and FERM domain containing H2)
- PLEKHD1 (pleckstrin homology and coiled-coil domain containing D1)
- MAP3K4-AS1 (MAP3K4 antisense RNA 1)
- IFIT1 (interferon induced protein with tetratricopeptide repeats 1)
- CELSR1 (cadherin EGF LAG seven-pass G-type receptor 1)
- INHBE (inhibin subunit beta E)
- MYOT (myotilin)
- NCMAP (non-compact myelin associated protein)
- RNF167 (ring finger protein 167)
- NKAIN2 (sodium/potassium transporting ATPase interacting 2)
- LITAF (lipopolysaccharide induced TNF factor)
- ZDHHC16 (zDHHC palmitoyltransferase 16)
- SF3A1 (splicing factor 3a subunit 1)
- GLRX3 (glutaredoxin 3)
- ZNF629 (zinc finger protein 629)
- UBFD1 (ubiquitin family domain containing 1)
- SERTAD2 (SERTA domain containing 2)
- CD7 (CD7 molecule)
- ZDHHC23 (zDHHC palmitoyltransferase 23)
- STKLD1 (serine/threonine kinase like domain containing 1)
- DPCD (deleted in primary ciliary dyskinesia homolog (mouse))
- HSPA4L (heat shock protein family A (Hsp70) member 4 like)
- BATF3 (basic leucine zipper ATF-like transcription factor 3)
- CA4 (carbonic anhydrase 4)
- RAB27B (RAB27B, member RAS oncogene family)
- HIVEP3 (HIVEP zinc finger 3)
- TNRC6B (trinucleotide repeat containing adaptor 6B)
- NOS3 (nitric oxide synthase 3)
- DDA1 (DET1 and DDB1 associated 1)
- MRAS (muscle RAS oncogene homolog)
- SLC26A11 (solute carrier family 26 member 11)
- EIF3H (eukaryotic translation initiation factor 3 subunit H)
- POM121 (POM121 transmembrane nucleoporin)
- TMEM168 (transmembrane protein 168)
- PHF14 (PHD finger protein 14)
- DBR1 (debranching RNA lariats 1)
- NCOA2 (nuclear receptor coactivator 2)
- CAMSAP3 (calmodulin regulated spectrin associated protein family member 3)
- KLHL28 (kelch like family member 28)
- ZNF267 (zinc finger protein 267)
- MARK2 (microtubule affinity regulating kinase 2)
- CENPK (centromere protein K)
- UTP23 (UTP23 small subunit processome component)
- NBEAL1 (neurobeachin like 1)
- HAGHL (hydroxyacylglutathione hydrolase like)
- FAH (fumarylacetoacetate hydrolase)
- LZTS3 (leucine zipper tumor suppressor family member 3)
- CDC14B (cell division cycle 14B)
- HPSE2 (heparanase 2 (inactive))
- SEC24A (SEC24 homolog A, COPII component)
- CALU (calumenin)
- GNG4 (G protein subunit gamma 4)
- TIAM1 (TIAM Rac1 associated GEF 1)
- LEMD1 (LEM domain containing 1)
- DENND3 (DENN domain containing 3)
- FGD4 (FYVE, RhoGEF and PH domain containing 4)
- OXR1 (oxidation resistance 1)
- NSMF (NMDA receptor synaptonuclear signaling and neuronal migration factor)
- ARHGAP17 (Rho GTPase activating protein 17)
- SERTAD1 (SERTA domain containing 1)
- PDSS1 (decaprenyl diphosphate synthase subunit 1)
- SHTN1 (shootin 1)
- RFX4 (regulatory factor X4)
